# BRD-A20697603_T8902_VCAP_6.0_h_10.0_um

Organism: Homo sapiens
Source: Harmonizome dataset LINCS L1000 CMAP Signatures of Differentially Expressed Genes for Small Molecules
Set type: small molecule perturbation
Association: gene-small molecule associations by differential expression of gene following small molecule perturbation
Measurement: gene expression by L1000 assay

Increased expression (73):
IER5, CXCL8, SQSTM1, FGFR1, ID1, DDIT4, HEXIM1, IDI1, INSIG1, MAP2K3, CAVIN1, BTN3A2, SCD, CDKN1A, GADD45B, HSP90AA1, AKR1C2, RPL38, EPHX1, ADM, NUP58, MSX1, ERP29, CTH, TFF3,
DDX3Y, NKX3-1, HMOX1, PRKAR2B, FBXO11, XBP1, CRISPLD2, NIBAN1, IGKV4-1, HSPA13, HSPA8, ST3GAL5, 1060P11.3, IFRD1, NQO1, STOM, KLHL21, TUBB2A, HSPA1A, RDH11, PSAP, FCMR, SAT1, NRN1, ACSL3,
ID3, CCND1, TNPO1, RND1, DNAJB2, TIMP4, KDM5D, BRD2, IGKV1-5, VAT1, COL2A1, TMEM97, TSC22D3, TBC1D4, FYB1, EIF1AY, MTHFD2, DNAJA1, NEU1, TENT5C, G6PD, ATP6V1D, PLPP3

Decreased expression (43):
NR2F2, TMEM176B, ABAT, BID, ZNF22, GALNT3, PAX6, SPON1, EFEMP1, KCTD12, FBN1, PXDN, ANKRD36B, CD1E, SFRP4, CDH11, NREP, LAMP3, TDO2, LGALS1, CLC, EGFL6, ZEB1, F13A1, MTA1,
PDLIM3, DAPK1, CCND2, SOX11, TSPAN8, CXCL12, SOX9, SLC24A3, DACH1, ADAM12, FHL1, XIST, PBX3, DPYSL3, TMEM176A, INHBA, MYC, PCK1
